Organism: Homo sapiens
Source: Enrichr library RNA-Seq Disease Gene and Drug Signatures from GEO
Set type: genes differentially expressed between conditions of a GEO RNA-seq study
Resource: http://www.ncbi.nlm.nih.gov/geo/

Up-regulated or higher (497):
PDAP1, AP5Z1, HNRNPK, GOT1, KIF21B, ATG13, EIF4G2, IRF4, RNF13, CLGN, SLC1A4, OAS1, UBAP2L, SF3B4, MT-CO1, TAX1BP1, SELPLG, PIM2, NAP1L1, DDX5, RPL37A, LARS1, OCIAD1, HSPA13, ERP29,
FAM50A, PRKCSH, VLDLR, SEL1L, SNX29, GNPDA1, TRMT112, CBX4, NACA, TPD52L2, SF3A1, CANX, MAPK6, CHAC1, SLC7A1, EIF4EBP1, CTSD, SEC13, NOP53, SLC6A9, INHBE, BSG, MKNK2, SCAMP3, GYPC,
LMO4, TMEM230, PCBP1, PPIB, TXNRD1, RPLP0, NPM1, BZW1, SEC61A1, TPT1, RPS4X, SEC24C, HCLS1, HLCS, MTPN, RPL36, ECPAS, HSDL1, RAD23B, RPL32, MGAT2, RBM4, SLC7A11, RPL38, SNX17,
NQO2, RPL7, SETD7, NBR1, MEF2B, ANXA5, SESN2, PRMT2IP, PABPC1, TBL1X, ANXA7, FAM107B, CD2BP2, RAB39B, HLA-B, RPL10, HMCES, RPL30, SYNGR2, DARS1, PSMD4, STC2, EIF1, RPL3, EEF1G,
PLAGL2, MT-CO3, RNPS1, RPL4, RALGAPB, HNRNPH2, GRN, RPS10, ALDH1L2, DNAJB9, LPGAT1, G3BP1, C6orf62, HNRNPF, FXR1, TAF7, SELENOS, SLC3A2, ANKHD1, HM13, RPL8, ATP5F1B, VPS41, RPL13, KLHL21,
ICAM1, CALU, IK, MTHFD2, IRF2BP2, RPS3, MORF4L1, WDR83OS, BRI3, RPS19, SERINC3, HLA-A, TRIB3, YKT6, PLRG1, PDCD4, CCPG1, ESRP1, RPL23, DDX21, RTN3, RPS24, SDCBP, CTSZ, PHB2,
PSAT1, MAGEA4, RPL9, SEPHS2, NFE2L1, NAMPT, WASF2, RPL6, TFE3, NDFIP1, RNPEPL1, RNF10, DPYSL2, PUM2, TM9SF3, EIF3L, SLC35F6, P4HB, IST1, HARS1, RPL36AL, ATP6V1G1, PCBP2, USP22, GNB1,
COPA, TMEM9, UHMK1, RPL24, CEBPG, SEC16A, RPS18, IDS, FTH1, SLC38A2, RIOK3, RPS27, MED8, SRPRB, FAM167A, RPS11, LRRC59, LOC102724560, SSR1, DDOST, GORASP2, RNF185, COPG1, CCL3L3, PRDX5,
RPS28, YARS1, RPL35A, DNAJA3, NDUFS2, PYCR1, DYNLL2, STRBP, NOLC1, HEXA, SON, SSR2, TOR3A, ATXN2L, RPS14, TPM3, STIP1, ADAR, GOLGA2, HERPUD1, EDNRB, RPL11, MIA2, NUCLEOLIN, EEF1B2,
HNRNPU, ACTR3, RPL37, YWHAB, RACK1, BPNT2, RPL12, CAP1, APH1A, PYCR2, TRPM7, GARS1, ST13, RAB6A, IMPDH2, RPL26, RPL10A, PRPF6, NARS1, LCP1, CCND2, ASAH1, IL6R, EIF3D, SART3,
TMBIM6, RPLP1, SSR4, PCK2, EPRS1, RPL18A, ARHGEF2, ASS1, RSL24D1, CHD4, CARS1, PSPH, UBA52, DERL1, LIMD1, BTF3, RPL5, DNASE2, PHGDH, MT-ND6, ATP5MC2, H3-3B, MAP1LC3B, ERLEC1, UBXN6,
NFKB2, OAS2, EDF1, RNMT, FAM117A, YWHAZ, EIF2AK1, TOMM20, SQSTM1, FTL, FAM171B, RPSA, UBE2H, CD28, RPL36A, HLA-C, CDV3, CREB3L2, SHMT2, TMED10, RPL23A, SSR3, ANP32B, INSR, RPS8,
CLCN3, GRINA, RPL7A, RAB7A, CASC3, MYDGF, NGRN, HAX1, RRAGD, ARF1, SURF4, CIRBP, TSEN15, ACTB, RPL27A, TOX4, CSNK1A1, ODC1, MKRN1, RPS25, MT-CO2, SMG7, EIF3H, PCYT1A, SHC1,
PABPC4, TNS3, UCHL1, RSL1D1, SLC1A5, GTSF1, GPT2, CLTC, SFPQ, NLRP11, UBE2QL1, ETF1, LRRC75A, RPL18, RPL17, RRP12, DDX17, EEIG1, SUMF2, RNF187, GALM, RBBP4, NUDCD3, EIF3M, SF3B2,
EIF3I, LARP1, TERF2IP, B4GALT3, UPP1, IRAK1, ZFAND5, MAGEA3, NEK9, TOMM70, EHD3, PRPF19, SH3KBP1, SLC39A1, EIF3G, MRPL10, SARS1, RPS12, GTPBP2, EWSR1, ERN1, SLC7A5, ASNS, SRRM2, TMEM214,
TSPY1, SLC39A7, TES, SERP1, RPS23, TCEA1, OAS3, XPOT, RENBP, SLC38A1, DDIT4, UBC, GTF2F1, ATP6V0E1, EIF2S2, IARS1, LTAP1, RPL13A, MAP4, LONP1, KARS1, COX7A2L, CD74, ATF5, HSPA5,
ATP5F1A, RCC2, PSAP, ACTG1, RPL19, SERF2, ABCF2, RPLP2, HSPA9, CALCOCO2, RPS29, RPL15, RPS2, TRPM8, UBR4, COPB1, SEC24D, SNHG32, M6PR, TARS1, PEA15, CTSB, RPL31, TMED9, ARPC5L,
ATOX1, ACTR2, MATR3, RPS6KA2, EIF3C, EEF2, GHITM, RPS16, KLHL6, PTDSS1, HDLBP, TMED2, PKN1, MARS1, CSDE1, EIF6, MFN2, VAPA, CDKN1A, HMOX1, RPL29, COG5, SYT11, ZFR, SUPT5H,
SLC39A14, SET, WDR1, TNFRSF17, ANKRD28, ARFGEF2, SEC22B, AP2B1, TNIP1, RPL34, AP2M1, ARF4, MAGEB2, PREB, EIF4B, MT-ND1, UBQLN1, EIF3A, ARCN1, AGT, FYTTD1, NIBAN1, EDEM1, OTUD5, ANAPC16,
UBXN4, FUS, TSN, SF3B1, CHPF, EIF3E, WARS1, KCNK1, SLC39A6, EIF4A2, RPL27, CCT6A, ISCU, HYOU1, HSPD1, TMEM268, AP3D1, COPB2, SPRING1, ATF4, EIF2A, LRPPRC

Down-regulated or lower (497):
POLR2L, CDK14, DYNC1H1, ILF2, MRPL1, PKP2, UAP1, PTTG1, DHFR, HMGCR, PSMB2, COPE, DUT, SPAG5, RAN, INSIG1, HNRNPAB, NHERF1, SLAMF7, LRBA, NUMA1, HYCC2, TMSB4X, PRDX2, CD48,
EIF5A, EMC1, PHB1, MYO1D, TCP1, HNRNPC, PGAM1, PARK7, LAMP1, KNTC1, CDCA8, AHCY, ATP5MF, E2F8, ANKHD1-EIF4EBP3, HMGCS1, PGK1, CRTAP, TENT5C, KIF23, SELENOI, ATP5PF, PRC1, TRAM2, MAD2L1,
XRCC6, BUB1B, CLIC4, RACGAP1, KIF11, MIF, STK17B, OAZ1, CDC6, EMP3, MYCL, TPP1, PRCP, NCAPH, ITGA4, RPS20, LTBP1, DDX3X, DHCR24, PKM, ADCY3, CCNE2, DHCR7, DHX9, TSPY4,
HSP90B1, NUF2, LSM3, ATP5MC1, NCAPG, ATP13A3, COXFA4, SFXN1, EHD4, ITGB7, WDR76, CTDSPL2, UNG, IGKJ1, FEN1, RHOXF2, CDT1, HMGA1, ANP32E, PXDN, BST2, DAZ4, GAPDH, CHST15, F11R,
PLK1, MCM4, MCM10, MAZ, ACTN4, NARF, KIF20A, UGGT1, SRSF2, SPC25, CD59, ATP2A3, NEFL, TUBB4B, PAGE5, NME1, IFNAR2, PHF19, PPP1R2, ATP1B3, EXO1, IFNAR1, NUP210, MSMO1, SERBP1,
PCLAF, MYL6, CD44, CXCR4, JPT1, SKA2, TRBC1, CD320, ITGB1BP1, PAGE2B, PRDM5, KCNA3, PRKD3, SREBF2, SLC25A5, BLOC1S5-TXNDC5, DDX46, STT3B, RPA2, SMC1A, SNRPD2, GSTP1, NEB, MAN2A1, CLSTN1,
QPCT, COLGALT1, SMC4, TPI1, ORC1, TUBB, DNAJC9, TOPBP1, FADS1, TUBA3C, CBX3, ERICH3, BCL2L1, H2AC19, TRA2B, SHCBP1, TBC1D1, UHRF1, CLEC7A, ACSS2, SRSF1, MT-ATP6, TK1, NME1-NME2, GPAA1,
PRDX1, TYMS, ADAM10, DERL3, PLXNA4, IGHE, ASF1B, ZWINT, FDPS, RALGPS2, NDUFB8, CCNF, VAV1, DUSP5, IGF2R, CPVL, TP53INP1, GINS2, PAQR4, RPS3A, SDC1, ACOT7, HNRNPA2B1, ACLY, SKA1,
SLC25A46, B2M, LRP8, MELK, ENO1, MSN, SORT1, RPS15, PCNA, GMNN, FURIN, VIM, PECAM1, IGLL5, NAA50, ZNF367, H2AZ1, ICMT, XBP1, H3P6, ZWILCH, ALDOA, FAM111B, DBNL, FASN,
TIMELESS, DIAPH1, UCP2, ACAT2, IGLC2, SPCS3, DPY19L1, IGLV2-8, TUBA4A, NUCKS1, SNRNP200, TUBG1, PBX1, ATP5MG, SRSF7, PLOD1, GANAB, HAUS2, POLE3, RAB36, NUSAP1, XPO1, H1-2, PCOLCE2, CDC25A,
RAD21, NOMO1, BRI3BP, KCNN3, UBL5, RAVER1, CTPS1, MKI67, DNMT1, HS2ST1, IGKC, TPX2, BIRC5, EBP, ATP5MC3, PNP, H3-3A, TMEM184B, SNRPG, PALM2AKAP2, SMC2, DYNC2I2, CPEB4, TRIP13, NUP93,
RRM1, HELLS, LMAN2, HBD, CDKN2C, LGALS1, SGK1, DCC, TSPAN3, CHST12, FANCD2, MTHFD1, NTAN1, TAP1, FUNDC2, GINS1, NDUFV2, ERGIC1, LDHA, SOCS3, ELL2, IGKV3-20, ANXA6, ATAD2, UBE2G1,
VARS1, MYBL2, TMPO, PRKDC, NUP205, FOXM1, CDC45, RNASEH2A, GPI, LSS, CAV1, BAK1, CPNE5, PSMA2, MCM3, POU2AF1, TAPBP, GLO1, LDHB, PDIA4, MSH2, KPNA2, CD180, ESPL1, HSP90AA1,
CALR, HSPA8, DSCC1, CENPN, SRSF3, CADM1, SNRPB, AMD1, MBNL1, IFI30, PLOD2, MCM7, TCF19, TSPAN7, HNRNPA1, CD53, LMNB2, ATP6AP1, HMGN3, PPIA, MAPRE2, CHAF1A, STMN1, PIEZO2, MICB,
AQP3, MCL1, ONECUT2, RHOU, PRDX3, CCDC34, SCRN1, RANBP1, PIM1, RPA3, BMP8B, STAT1, RAD51, PPT1, CALM2, RAC2, FANCI, PAGE2, NUCB1, MT-ND4L, YBX1, HDGF, HACD3, NOMO2, UBE2J1,
TPD52, POU2F2, CLPTM1L, SPTBN1, HIPK2, TKT, IDI1, GNAS, RRM2, XYLT1, HMGB1, POLD1, DEPDC1B, BTG2, CD79B, CDK1, BTN3A2, HNRNPA3, ALG8, DDX39A, XRCC5, PPA1, PSME2, LAX1, CS,
TUBA1B, ATP13A1, POLD2, SEC14L1, ATP1A1, MSH6, TOP2A, H2AZ2, CCNB1, GGH, KDELR1, CAPNS1, BUB1, LDLR, IGKV3OR2-268, FDFT1, CCSAP, CORO1A, FADS2, JCHAIN, SLC20A1, CCNA2, PTMA, CDK2, MAN1A1,
IGHV1-2, NDC80, MT-ATP8, UBB, SLBP, BIRC3, OIP5, PSMB3, MCM5, TMEM106C, YWHAQ, SQLE, ST6GAL1, CKS2, ARHGDIA, GLCCI1, CCND1, SLC44A1, CSE1L, E2F1, FLNA, PRPF8, KIFC1, TMSB10, NUP62,
DTL, PEG10, MACROH2A1, MT-ND4, CCDC69, MBNL3, SELENOT, AHNAK, ATP5F1E, TMEM245, SNRNP25, HNRNPH1, CCR2, CBX5, NEMP1, PRCC, PDIA6, ZDHHC12, ARPP19, SCD, UQCRH, FAABTP, YWHAH, TACC3, MCM2,
E2F2, ITM2C, CDCA5, TIMP2, CYB5R3, LMNB1, TMEM97, IGLC1, CALM1, NDNF, POLE, UQCRQ, CFL1, RBBP7, TFDP1, HSP90AB1, ADD3, S100A4, PTPRG, HMGN2, EIF5, UBA1

Gene set: 5-Azacytidine U266 4hr-10nM GSE56623
Study: GSE56623
